FGF1-HS578T
Homo sapiens, Enrichr library LINCS L1000 Ligand Perturbations

Set type: genes differentially expressed after treatment with a ligand
Resource: https://clue.io/

Up-regulated or higher (146):
A2M ABHD2 ADAMTS1 ADCY1 ADM ADO ALDH1A1 ALDH1A3 APLP2 ARL4C ASAP2 ATF3 BHLHE40 BTG2 CA12 CCL2 CCND1 CD9 CDKN1A CEBPA CFI CLDN10 CLEC5A COL13A1 CPB1
CSGALNACT1 CTSB CXCL14 CXCL8 CYCS CYP4B1 DAB2 DDX10 DKK1 DLD DLK1 DUOX2 DUSP2 DUSP4 DUSP5 DUSP6 EGR1 EGR2 EGR3 ELF3 EMP1 ENDOD1 EPHB2 F2RL1 FOS
FOSB FOSL1 FUCA1 G0S2 GATA2 GDF15 GEM GFPT2 GLIPR1 GNAS H1-0 HBB HBEGF HK2 HOMER1 ID1 IER2 IER3 JUN JUNB KCNJ15 KCNJ16 KLF10 LAMC1 LGALS3
LIF LMO2 LPXN LXN LYZ MAFF ME2 MET MICAL2 MMP1 MT1E MYC NAV3 NPTX1 NR4A1 NR4A2 NR4A3 NRIP1 NT5E ODC1 OLFM4 PDE8B PDGFA PDGFC PEX11A
PHLDA1 PHLDA2 PLAT PLAU PLAUR PLIN2 PLLP PLOD2 PMAIP1 PNP PPIF PTGS2 RBBP8 RGS4 RHOBTB3 SEL1L3 SERPINA3 SERPINE1 SGK1 SLC16A3 SLC16A6 SLC20A1 SMAD3 SMAGP SOX9
SPRY2 SPRY4 SRGN STC1 TACSTD2 TBX2 TCN1 TFPI2 TGFA TGFBR2 TMEM158 TNFRSF12A TPSAB1 TRAPPC4 TRBC1 TRH TRIB1 VEGFA ZFP36 ZMIZ1 ZNF586

Down-regulated or lower (162):
ACLY, ADCY7, AMIGO2, ANXA6, AOPEP, APLP1, AQP3, ASS1, ATF4, B4GALT1, BAMBI, BEX1, BRD8, CALD1, CBS, CD24, CDC42, CDH11, CDK12, CDKN1B, CHAC1, CITED2, CMAHP, COL11A1, COL1A1,
COL5A2, COQ8A, CRABP1, CRABP2, CRIP1, CRK, CTH, CUTA, CXCL12, CYP3A4, CYTL1, DAAM2, DDIT4, DFFA, DHCR24, DPP4, DPT, EFEMP1, EFHD1, ELOVL4, ENAH, ENPP2, ERAP1, F12, FADS2,
FLNA, FNBP1, FTO, FUBP1, GABRP, GADD45B, GAS1, GPATCH8, GRAMD2B, HEATR1, HEPH, HLA-E, HMGCS1, HNRNPA0, HNRNPD, HNRNPDL, HNRNPH1, HNRNPH2, HOXA5, HSPA2, ICAM2, IFITM2, IGKV1-5, IGKV4-1, INA,
INPP4B, INSM1, IRS2, KLK5, KLK6, KRT17, KRT7, LGALS3BP, LIMK2, LPIN1, LSS, MAFB, MAGED2, MAN2A1, MARCKS, MFAP5, MSMO1, NAXD, NCOA2, NEAT1, NFKBIA, NFKBIB, NOTCH3, NUPR1, OGT,
OLFML2B, P3H1, PBX1, PBXIP1, PDLIM1, PDLIM2, PDLIM5, PDZRN3, PEG10, PEG3, PGAM1, PI4KA, PKD1P1, PLAC8, PLS3, PLXNC1, PON3, PRELP, PRPF8, PSMB8, PTK7, PTPN13, PUF60, QKI, QPRT,
RAD23B, RARRES2, RIPOR2, RNF167, RUNX1T1, SCD, SCGB2A2, SELL, SERPING1, SGCE, SH3BGRL, SLC25A46, SLC38A1, SLC5A6, SMC1A, SNAI2, SOX4, SQLE, STAT1, STK26, STOM, SULT1A1, TAC1, TAGLN, TAPBP,
TARDBP, TCF7L2, TMEM135, TMEM14A, TMPRSS3, TNFAIP2, TSC22D3, TWIST1, VAMP1, VPS51, ZFAND5, ZKSCAN1
